# LJP007 MCF7 24H-HG-14-10-04-3.33

Organism: Homo sapiens
Source: Enrichr library LINCS L1000 Chem Pert
Set type: genes differentially expressed after treatment with a drug or compound
Resource: https://clue.io/

Up-regulated or higher (90):
DDIT4 H1-2 DUSP1 TBC1D9 DCLK1 NOP53 QPCT DEPP1 FXYD3 WIPI1 ADH1B CD24 TMCC1 BEX1 SCD SYT1 FADS1 PIK3IP1 DMAC2L ST6GALNAC2 VTCN1 VCAN DNAJC12 SPINK2 BNIP3L
NBEA ANXA3 MYC SELENOP ERBB3 DHCR24 NRCAM MARCHF8 OSBPL10 LDLR CRISP3 GATA3 RGS5 CXCL13 AQP3 TAX1BP1 PCMTD2 KCNK3 PDLIM5 WDR45 STOM LAMP2 AGTR1 H2AC6 TNFSF10
PRUNE2 FOXO4 CD46 TPP1 ERBB4 HMGCS1 PDCD4 TACSTD2 NEDD9 H2BC4 SQLE DNAJC6 H2BC5 CLGN SC5D PLK2 RTN1 SNHG32 MKRN1 GRN NPY1R TFAP2A CD59 YPEL5 IRS2
MXI1 NR4A2 NNMT ALCAM PAWR MCL1 MTA1 RRAGC INHBB SLC39A6 BTG1 AMIGO2 CCNG2 C1S MMP7

Down-regulated or lower (37):
- AOC1 (amine oxidase copper containing 1)
- AURKA (aurora kinase A)
- AUTS2 (activator of transcription and developmental regulator AUTS2)
- BIRC5 (baculoviral IAP repeat containing 5)
- C11orf24 (chromosome 11 open reading frame 24)
- CA2 (carbonic anhydrase 2)
- CCND2 (cyclin D2)
- CDC20 (cell division cycle 20)
- CHORDC1 (cysteine and histidine rich domain containing 1)
- COL9A3 (collagen type IX alpha 3 chain)
- COPS7A (COP9 signalosome subunit 7A)
- EFHD2 (EF-hand domain family member D2)
- EIF1AX (eukaryotic translation initiation factor 1A X-linked)
- EIF2S1 (eukaryotic translation initiation factor 2 subunit alpha)
- EIF5 (eukaryotic translation initiation factor 5)
- ENC1 (ectodermal-neural cortex 1)
- FABP5 (fatty acid binding protein 5)
- FABP7 (fatty acid binding protein 7)
- GABPB1 (GA binding protein transcription factor subunit beta 1)
- GAL (galanin and GMAP prepropeptide)
- HEY1 (hes related family bHLH transcription factor with YRPW motif 1)
- IGFBP2 (insulin like growth factor binding protein 2)
- ITM2A (integral membrane protein 2A)
- ITM2C (integral membrane protein 2C)
- LMO4 (LIM domain only 4)
- MRPL13 (mitochondrial ribosomal protein L13)
- MYRF (myelin regulatory factor)
- PDGFRA (platelet derived growth factor receptor alpha)
- PLA2G2A (phospholipase A2 group IIA)
- PLAUR (plasminogen activator, urokinase receptor)
- PLK1 (polo like kinase 1)
- RRBP1 (ribosome binding protein 1)
- SCG5 (secretogranin V)
- SDC2 (syndecan 2)
- SERPINE2 (serpin family E member 2)
- SLC16A3 (solute carrier family 16 member 3)
- TMEM158 (transmembrane protein 158)
